Gene set: CPC005 MCF7 6H-doxorubicin hydrochloride-10.0
Species: Homo sapiens
Database: Enrichr library LINCS L1000 Chem Pert
Set type: genes differentially expressed after treatment with a drug or compound
Resource: https://clue.io/

Up-regulated or higher (78):
ABCB9, ABCC1, ABCC3, ADAM17, ADCY9, ADSL, ALDH6A1, APBA3, APOOL, ARL4C, ASMTL, ASS1, ATP6V0A1, AURKA, BBS4, BCKDHB, BCL6, CAP2, CCND2, CDKN2A, CLDN18, CLOCK, COCH, COLGALT2, CPA2,
CPNE6, CYP1A2, DBH, DICER1, DNAH3, DOCK6, DUT, EID1, ETAA1, G6PC2, GPRASP3, HAB1, HAX1, HBB, HNF4A, HNRNPA3, IDH3B, IER3IP1, IFNA14, IGF2R, IGFALS, IL22RA1, IPPK, JUN, KCNA3,
KCNK15, KDM4A, KLHL27, MLN, NEU2, NOS2, NOTCH2, NPDC1, NR3C1, NR3C2, NR4A2, NR4A3, NUDT7, OLFM1, PATJ, PHC1, PLXNB2, PRAMEF11, PRDM4, PRDX3, PTMA, PTPN22, PTPRC, RGS9, TGFB2,
TGM2, TOX4, WASHC4

Down-regulated or lower (167):
ATP2A3, SFN, CHD3, KLHL21, ABCA5, DHX34, ZNF839, BMP7, AP3S2, FFAR3, HIF1AN, BMS1, SLC25A14, NALF2, CLPTM1, CD6, ZRSR2, CTRL, CALU, ZNF93, FOXF1, ICAM3, SLC19A4P, ARHGAP28, GPX7,
HSP90AB1, CLCN4, MYRF, GGTLC2, ZNF84, CCNT2, STAT5B, ATP8B4, ANXA4, DAXX, GPR37, ASMT, EDNRB, CREBBP, CACNB3, DNALI1, CD3G, HOXD10, IGFBP1, ABLIM1, JMJD6, KIF14, APLP2, ZSCAN12, ZNF787,
CD4, CCN2, BBS9, DAP, ANXA11, ACTB, AKT3, B4GALT1, ANKRD10, CACNA1I, CHRNA5, C3, ALDOC, GPR161, SKIC2, ANGPTL2, CDC42EP2, GUSBP11, NUSAP1, ANKRD36BP2, CX3CR1, B3GNT1, HAND2, REG1CP, ZNHIT1,
ZNRF4, CCR9, LIPA, ZNF79, FBXO9, PLCB3, HESX1, CAT, CSF3R, GNA12, GUCA1A, TMCO1, CD163, ARHGAP32, VAV3, PHGDH, POLR1HASP, IPO13, AQP4, AQP1, PSMD2, ALX3, PYCR1, IPO9, ADORA1,
ATP2B1, ATG12, NNT, CYP27B1, CACNB1, KXD1, ADAM22, FSCN1, ZP2, FDFT1, CHD7, JPT2, ZNHIT6, CYLD, XPNPEP1, HROB, ZZEF1, BAD, ACAA1, AOC4P, ADAM11, G3BP1, CD180, EVL, CA12,
KAT6A, HEG1, FUT7, EGFR, ZSCAN16, RAC2, ANXA5, ASMTL-AS1, SGCB, ZNHIT3, ESR1, C11orf71, CBR3, GPR31, DDX4, FTCD, MAP2K5, ARL4D, GOLGA2, ABCD2, CEP83, CACNA2D1, HLA-B, TASOR2, CNIH1,
ASB1, FZD8, CSNK2A1, CRHR1, SYP, ARID3B, ITGB3BP, RPN1, PAXBP1, DDX19A, GJB1, AMDHD2, CTF1, ZPBP, COPB2, FBXL12, ZYX
